Organism: Homo sapiens
Source: Harmonizome dataset CM4AI KOLF21J CRISPRi Gene Perturbation Atlas
Set type: gene perturbation
Association: gene-gene perturbation associations by differential expression of gene A following perturbation of gene B
Measurement: gene expression by RNA-seq

Increased expression (266):
ENPP6, ECEL1, TBX15, AZGP1, CLEC19A, CYP4A11, HBA1, IL17RC, FETUB, TUBB1, MUSK, ADH1A, HES3, CAPNS2, MYBPHL, PARP3, SLC5A9, OR52H1, SLC26A4, SIGLECL1, SERPINA10, CD1C, PRSS41, ZNF662, ATXN7L2,
SSTR4, GPR22, MYOM3, AIPL1, FRG2B, SLC22A7, HES2, ARHGEF25, EPHB3, FGF7, SMCO1, SNAI2, TWIST1, VPREB3, UBE2NL, ATOH1, TGFB3, RAPSN, F7, USP50, PCDHB4, KHDC3L, TTPA, MROH6, DLL4,
LRRIQ4, LRRC63, RAB7B, HRH1, SPATA31H1, KRT80, SPRR2F, FOXN4, CYP2C8, C1QTNF9B, LMNTD1, TMEM40, DOK7, DYNLRB2, TAF1L, GATA1, CXCL13, MYH7, IHO1, MEIOSIN, TENT5D, CFAP206, CBLIF, LBHD2, SMIM41,
FYB1, SQOR, NECTIN4, CMA1, DLK2, ACE2, ALG10B, CKM, MAL, WNT11, ERVFRD-1, TEX101, MAGEB3, TUBA3D, DMP1, PCDHA7, NKX3-1, FPR1, PTP4A1, CACNA1S, SAA4, S100P, ARHGEF38, SH3TC2, TPTE,
BHLHA9, AWAT1, ADGRG1, F8A2, IL6, DMBX1, COL19A1, RGS4, FNDC1, SIGLEC15, BHMT, HELT, KCNK3, NT5DC4, AMH, TCEA3, SLC6A20, PCDHGB2, ESAM, GBA3, IDI2, C17orf107, SOSTDC1, DUSP26, VHLL,
CA5A, OR56A4, VSTM1, TNR, KLK12, HRCT1, WFDC6, KISS1, OLFML1, LMOD2, SLC52A1, PCDHGA2, TEX12, COX6A2, ADGRA1, BTNL2, CLRN1, PTGIR, SVOP, PRPH, MKRN3, KLK7, APOC2, MMP13, TUBAL3,
MB, TMEM86A, LCP2, CLCA2, CLEC18B, FGF17, NPAS4, ANKRD2, BTG4, PARP15, ITGAD, CFI, MMEL1, TEX38, TMPRSS13, ALLC, PTPN7, LY6G6C, CNR2, KCNA5, SERPINB2, COL11A2, TSPAN32, ANKRD62, ACSM1,
DNAJC22, ARHGAP40, ALOX5AP, PRRX1, CPO, FAM151A, POU3F3, NUTM2D, GJA4, ABI3, FOXA3, UBR7, NAB1, MRPS26, UHRF1, KCTD19, NTNG2, SOX10, AGER, ZNF841, PSME1, NBPF19, PIGB, REX1BD, EFNA3,
LRRC59, LRRC42, ZNF154, C11orf71, GABBR2, ARHGAP33, ZBTB20, RAB17, EXOC3L2, DPP8, REV3L, CDC40, TAPT1, MAP3K20, RALGPS1, PLPPR2, POFUT3, HTR1B, THOC2, PGAM2, MFAP4, SPEF1, ODC1, SULT2A1, LIN52,
FIGNL1, BUB1B-PAK6, PTPRO, TSPO, PCDH10, BRWD3, RPA1, PLCXD3, CORT, CBR3, ATP1A1, SLA, GTPBP4, RCBTB2, TSTD1, KRT19, ARMCX3, RAB2A, BBS9, CLUH, ATXN1L, VPS26A, LRAT, LDB1, ZNF611,
LNX2, WDR44, NPNT, SMC1B, RNF157, SOS2, CALHM6, ADO, RNF10, UBA2, DNAJC18, KHDRBS1, MRPS33, PPP1R35, DUSP18, CNMD

Decreased expression (93):
CABLES2, MATN4, BMP2, CFAP52, RNF222, POTEJ, SLITRK3, FAM3D, DNAI2, GREM2, PPP1R3C, PDE6A, DCST2, SPAM1, ETV7, AKR7L, ZFP57, ATG9B, ZMYND15, PCDHA4, CSP2, RIPPLY2, LOC124906010, GIPC3, PFN4,
MUC17, NPIPA6, CNTN6, GABRR2, ADAMTS9, BTNL8, CCDC78, RAD21L1, SEMA3G, TSPEAR, SWT1, TMEM177, FMO5, ADAMTSL4, EPHA6, NGRN, ZXDB, ARID5A, GPR171, BID, DSG2, KAT14, SH3BP2, SHC3, SHPRH,
GLP1R, IFT74, TMBIM4, LURAP1, NEFH, CORO1B, FOXL2, DTNB, PET100, MKNK1, ALS2CL, KLHL24, BMP1, VILL, SMPDL3A, CD200R1L, DIP2A, AHCYL1, FTCD, BTN3A2, NOS1AP, CRNKL1, ZNF606, MDP1, TBCE,
PLEKHB2, FAM219A, B9D1, NDUFA11, TAF4, CUTA, DNAH17, ANXA3, RPTOR, ATXN2L, HPRT1, ACD, HIBCH, POLR2D, VASH1, TMED1, NFKBIA, PMS2

Gene set: OTP
